Organism: Homo sapiens
Source: Harmonizome dataset LINCS L1000 CMAP CRISPR Knockout Consensus Signatures
Set type: gene perturbation
Association: gene-gene associations by differential expression of gene A following perturbation of gene B
Measurement: gene expression by L1000 assay

Increased expression (250):
ANOS1, LSM5, BGN, CDCA4, MNAT1, ENC1, PLK1, ID1, MYH10, TMSB15A, PIN1, CCNB2, MSLN, LMO3, SELENOW, LYZ, LAMP5, NRGN, KIF20A, GLO1, IGFBP2, C7, CXCL14, HEY1, GSTP1,
AUTS2, OIP5, AKR7A2, MFAP2, DLGAP5, SLC2A4RG, IMPA2, CRIP2, H1-10, PIMREG, BLTP2, ICAM2, CPVL, ADRA2A, SLC25A15, ZW10, RNASE1, RPS4Y1, LYPLA1, MYBL1, MTHFD1, UBE2C, RNASEH2A, DCXR, ARMCX2,
EFNB2, FAM162A, ITGAE, SCUBE2, KAZN, NME4, CENPE, GNAO1, LSM2, RGS10, CPB1, POLR2L, EIF1AY, LGR5, HNRNPH3, SLC25A11, SUMO3, SFTPA2, HMGN2, GJA1, FBP1, SPAG5, H2AZ2, MDK, SIVA1,
CST3, ARID4A, TRMT5, GTSE1, DMBT1, SPC25, PID1, HLA-DOB, RXRA, HAUS4, SMAD6, SPARC, CDC20, POLE2, BRCA1, SFTPB, HMGB3, AGPAT1, HELLS, FGFR3, TSPYL5, ASH2L, NEDD9, DTYMK, SLC25A6,
DKK3, PDGFC, RCN2, BPHL, NFE2L2, ACAT2, HADHA, TMEM14B, BANK1, CCNB1, FCGRT, AGTR1, CSF2RB, FKBP1B, AKR7A3, SFTPC, HMGCR, PAK1IP1, KLHDC3, THYN1, FZD5, MUC16, GSTA4, ELOVL6, CYP2B6,
THY1, RPIA, TSPAN13, KDM5D, ENO2, CNPY3, YTHDF1, TOR3A, PPT1, SFTPD, COL18A1, SIGIRR, CDKN1B, PFKL, COLEC11, TMT1A, NCAPD3, NSG1, CHMP6, ENOPH1, PRKDC, CBR4, EPHA4, FCN3, BIRC5,
GALNT11, PSMD13, ANKRD46, RLIG1, MAD2L1, ASRGL1, CNNM3, DLX2, CDC45, CDCA3, BCHE, HPF1, THAP12, IMPDH2, THAP11, CYBA, CENPF, SERPINB6, CCK, FLOT2, EVL, PRIM1, RUVBL1, PWP1, ARL6IP1,
UBE2S, MPI, CDH11, COX16, VIPR1, ARL4C, CIRBP, CENPB, ZSCAN18, GCHFR, RNF144A, KIF4A, LY86, CCNA2, EMILIN1, GINS1, CACNA2D2, HLA-DMB, PLPBP, GUCY1B1, CYRIA, NUDT11, RPA2, FLNA, EXOSC9,
CHKB, HNRNPD, PLXNA1, KIFC1, NPY, UBL4A, LSM6, PLA2G12A, SNX11, RNASE6, KIF15, SIRT5, TROAP, SLC25A1, GTPBP8, CD48, MFNG, HYAL2, CRELD2, RRAS2, CDH1, TMEM204, ICMT, CYBRD1, RANBP1,
SLC37A4, SDF4, CRIP1, LEFTY1, SRC, ID4, NUDT4, ABHD17A, SRSF7, MRPL20, NMU, COL1A2, DCPS, HMGB2, NFATC3, EMC9, TYROBP, POGLUT2, RPS5, FCGR2B, PKIA, NEIL3, IRX5, FBXO5, SNCA

Decreased expression (249):
HSPA1A, ATF3, LTF, CXCL8, TRIB3, S100A7, S100A9, ADM, DUSP5, EGR1, AKAP12, CXCL13, PERP, IGFBP6, AKR1B10, CDKN1A, S100P, TFPI2, SERPINB2, TENT5A, KYNU, MGLL, ASS1, GPATCH8, COL4A5,
PEG10, YBX3, HMOX1, GADD45A, PMAIP1, PDZK1IP1, PFKP, ASNS, CCL20, CITED2, C1S, SLC38A1, KLF6, TSC22D1, CHI3L1, KRT18, ISG20, MPO, MITF, TNFAIP8, ALDH1A3, FOSB, FGB, RRAGD, ELANE,
TRAF3IP2, DKK1, CEACAM1, BTG1, SLC2A5, ORM1, NAMPT, G0S2, GULP1, ADAM10, TNFAIP3, CSTA, S100A8, CD55, KRT7, SPINK1, KCNK1, ADAMTS5, AREG, MOCOS, AIM2, PPP1R15A, HSPB1, DHRS2, KLF9,
FABP4, GLA, JUNB, AZU1, SCG5, RXYLT1, NPC1, CTSL, EIF5B, SLPI, CLCA4, RBM47, AKR1C2, MAGEA3, CDA, GLRX, INPP4B, GABARAPL1, NR4A2, PLIN3, DEFB1, AZGP1, S100A11, BIK, NEAT1,
BHMT2, UBE2L6, CXCL5, DDIT3, KRT19, CTSG, CST6, AGR2, DMXL2, GPNMB, FNDC3B, MIR22HG, SCPEP1, SPINK2, ALDH1A2, SLC1A3, PHLDA2, NFIL3, CFB, RBPMS, PIP, TIPARP, MID1IP1, FOSL1, COL15A1,
PPL, HSPB8, DUSP2, KPNA4, GBP2, UCHL1, IRS2, BLNK, PIEZO2, HSPA6, MAP1LC3B, GALNT12, STX4, RELB, TPBG, P4HA2, RAD23B, MARCHF6, ZFP36, UGDH, ANKRD11, RHOBTB3, HSPA2, TNIP1, RAB9A,
POLR2D, FRS2, APOD, KDM5A, ARHGAP12, IL6, PLAGL1, MAP7, TM4SF1, PTER, SELENOP, SMAD3, CA12, PRTN3, DNAJB2, MAFF, TCN1, IL1RN, SOD2, CAMP, LRRFIP1, CLPX, PDCD4, BTG2, SERPINB1,
MYO6, PHACTR2, TUBB2A, LIF, CUX1, MMP3, SPATS2L, PSCA, CXCL11, OXTR, RNASE3, GALNT14, PLAUR, EGR2, FTH1, MFSD1, SGCE, SLC7A5, DMTF1, JMJD6, DEPP1, SERPING1, SCGB2A2, IGF2R, LYST,
DUSP10, MMP7, GOLGA8A, FGA, USP6NL, PARD3, SLC5A6, CTSZ, CTSA, CEACAM6, ZEB1, NCK1, AKR1C1, GATM, EDN3, TSPAN5, DNAJC10, UPF2, OPN3, TUBA4A, CHAC1, ATP6V1C1, MTF2, CXCL1, ETS1,
TRPM3, GADD45B, NRCAM, IFI16, TXN, ABHD4, PROM1, ANKRD10, YPEL5, GOLM1, CHGB, TGFBR3, ZNF281, GHITM, ACSL3, ECM1, DHDDS, DNAJB9, IL6ST, ASPH, DLD, SSX1, ALOX5AP, ITCH

Gene list: UCK1
uridine-cytidine kinase 1. This gene encodes a uridine-cytidine kinase that catalyzes the phosphorylation of uridine and cytidine to uridine monophosphate (UMP) and cytidine monophosphate (CMP) but not the phosphorylation of deoxyribonucleosides or purine ribonucleosides. This enzyme can also phosphorylate uridine and cytidine analogs and uses both ATP and GTP as a phosphate donor. Alternative splicing results in multiple splice variants encoding distinct isoforms. [provided by RefSeq, May 2012] (NCBI Entrez Gene Database, 83549)
Link: https://ncbi.nlm.nih.gov/gene/83549
